Gene list: pyrvinium-pamoate
Species: Homo sapiens
Database: Harmonizome dataset LINCS L1000 CMAP Chemical Perturbation Consensus Signatures
Set type: small molecule perturbation
Association: gene-small molecule associations by differential expression of gene following small molecule perturbation
Measurement: gene expression by L1000 assay

Decreased expression (1):
- PLK1 (polo like kinase 1)
